Organism: Homo sapiens
Source: Harmonizome dataset LINCS L1000 CMAP Signatures of Differentially Expressed Genes for Small Molecules
Set type: small molecule perturbation
Association: gene-small molecule associations by differential expression of gene following small molecule perturbation
Measurement: gene expression by L1000 assay

Increased expression (58):
- DPYD (dihydropyrimidine dehydrogenase)
- ARID5B (AT-rich interaction domain 5B)
- COL5A2 (collagen type V alpha 2 chain)
- SOX4 (SRY-box transcription factor 4)
- PBX1 (PBX homeobox 1)
- CHI3L1 (chitinase 3 like 1)
- TFAP2B (transcription factor AP-2 beta)
- NREP (neuronal regeneration related protein)
- MMP1 (matrix metallopeptidase 1)
- TMSB15A (thymosin beta 15A)
- TFPI2 (tissue factor pathway inhibitor 2)
- ECM1 (extracellular matrix protein 1)
- CBR3 (carbonyl reductase 3)
- PXDN (peroxidasin)
- IRS2 (insulin receptor substrate 2)
- BAMBI (BMP and activin membrane bound inhibitor)
- YPEL1 (yippee like 1)
- AGL (amylo-alpha-1,6-glucosidase and 4-alpha-glucanotransferase)
- DEPP1 (DEPP autophagy regulator 1)
- LIMCH1 (LIM and calponin homology domains 1)
- TRIB2 (tribbles pseudokinase 2)
- TFAP2A (transcription factor AP-2 alpha)
- STK38L (serine/threonine kinase 38 like)
- HSD17B11 (hydroxysteroid 17-beta dehydrogenase 11)
- HLA-DQB1 (major histocompatibility complex, class II, DQ beta 1)
- IFI16 (interferon gamma inducible protein 16)
- AMOTL2 (angiomotin like 2)
- KRAS (KRas proto-oncogene, GTPase)
- PROM1 (prominin 1)
- TNPO1 (transportin 1)
- GREM1 (gremlin 1, DAN family BMP antagonist)
- ABL1 (ABL proto-oncogene 1, non-receptor tyrosine kinase)
- ZFAND5 (zinc finger AN1-type containing 5)
- CSRP2 (cysteine and glycine rich protein 2)
- UGCG (UDP-glucose ceramide glucosyltransferase)
- KLHL2 (kelch like family member 2)
- CREBL2 (cAMP responsive element binding protein like 2)
- IGLL1 (immunoglobulin lambda like polypeptide 1)
- DUSP6 (dual specificity phosphatase 6)
- ITGB5 (integrin subunit beta 5)
- EFEMP1 (EGF-like fibulin extracellular matrix protein 1)
- DHFR (dihydrofolate reductase)
- IFIT3 (interferon induced protein with tetratricopeptide repeats 3)
- CDH11 (cadherin 11)
- MAFF (MAF bZIP transcription factor F)
- CDKN1B (cyclin dependent kinase inhibitor 1B)
- E2F2 (E2F transcription factor 2)
- 1060P11.3
- EDN1 (endothelin 1)
- SULF1 (sulfatase 1)
- FOXG1 (forkhead box G1)
- MTCL1 (microtubule crosslinking factor 1)
- SPRY2 (sprouty RTK signaling antagonist 2)
- MBP (myelin basic protein)
- H4C3 (H4 clustered histone 3)
- TMSB15B (thymosin beta 15B)
- PALLD (palladin, cytoskeletal associated protein)
- HLA-DQA1 (major histocompatibility complex, class II, DQ alpha 1)

Decreased expression (46):
- ABAT (4-aminobutyrate aminotransferase)
- AKR1C1 (aldo-keto reductase family 1 member C1)
- AKR1C2 (aldo-keto reductase family 1 member C2)
- AKR1C3 (aldo-keto reductase family 1 member C3)
- ARG2 (arginase 2)
- CALB1 (calbindin 1)
- CCDC86 (coiled-coil domain containing 86)
- CCND2 (cyclin D2)
- CCR7 (C-C motif chemokine receptor 7)
- CKB (creatine kinase B)
- DBI (diazepam binding inhibitor, acyl-CoA binding protein)
- DDIT4 (DNA damage inducible transcript 4)
- DHCR24 (24-dehydrocholesterol reductase)
- EEF1D (eukaryotic translation elongation factor 1 delta)
- EGR1 (early growth response 1)
- ENPP2 (ectonucleotide pyrophosphatase/phosphodiesterase 2)
- FABP5 (fatty acid binding protein 5)
- FAM162A (family with sequence similarity 162 member A)
- FASN (fatty acid synthase)
- GATA2 (GATA binding protein 2)
- HSPE1 (heat shock protein family E (Hsp10) member 1)
- IGF2BP3 (insulin like growth factor 2 mRNA binding protein 3)
- IGFBP3 (insulin like growth factor binding protein 3)
- IL1R2 (interleukin 1 receptor type 2)
- IL6ST (interleukin 6 cytokine family signal transducer)
- INSIG1 (insulin induced gene 1)
- ITGA6 (integrin subunit alpha 6)
- ITPR1 (inositol 1,4,5-trisphosphate receptor type 1)
- MAL (mal, T cell differentiation protein (MAL blood group))
- MAN1A1 (mannosidase alpha class 1A member 1)
- MSMB (microseminoprotein beta)
- NFATC3 (nuclear factor of activated T cells 3)
- NHERF1 (NHERF family PDZ scaffold protein 1)
- NT5DC2 (5'-nucleotidase domain containing 2)
- P4HA2 (prolyl 4-hydroxylase subunit alpha 2)
- PAX8 (paired box 8)
- PGC (progastricsin)
- PRAME (PRAME nuclear receptor transcriptional regulator)
- PSAT1 (phosphoserine aminotransferase 1)
- PSPH (phosphoserine phosphatase)
- S100A2 (S100 calcium binding protein A2)
- SIAH2 (siah E3 ubiquitin protein ligase 2)
- SLC39A14 (solute carrier family 39 member 14)
- SPAG4 (sperm associated antigen 4)
- SUB1 (SUB1 regulator of transcription)
- VDAC1 (voltage dependent anion channel 1)

Gene set: BRD-K52911425_GDC-0941_HA1E_24_h_0.12_um
